Organism: Homo sapiens
Source: Harmonizome dataset LINCS L1000 CMAP Signatures of Differentially Expressed Genes for Small Molecules
Set type: small molecule perturbation
Association: gene-small molecule associations by differential expression of gene following small molecule perturbation
Measurement: gene expression by L1000 assay

Increased expression (91):
- 1060P11.3
- AKR1C1 (aldo-keto reductase family 1 member C1)
- AKR1C2 (aldo-keto reductase family 1 member C2)
- AKR1C3 (aldo-keto reductase family 1 member C3)
- ANXA4 (annexin A4)
- ATP2B1 (ATPase plasma membrane Ca2+ transporting 1)
- BAMBI (BMP and activin membrane bound inhibitor)
- BHLHE41 (basic helix-loop-helix family member e41)
- C3 (complement C3)
- CD74 (CD74 molecule)
- CDC42EP1 (CDC42 effector protein 1)
- CDC42EP3 (CDC42 effector protein 3)
- CDC50B (cell division cycle 50 P4-ATPase accessory subunit B)
- CDK14 (cyclin dependent kinase 14)
- CEBPB (CCAAT enhancer binding protein beta)
- CFB (complement factor B)
- CLDN3 (claudin 3)
- COBLL1 (cordon-bleu WH2 repeat protein like 1)
- COG7 (component of oligomeric golgi complex 7)
- COPA (coat protein complex I subunit alpha)
- CREB3L2 (cAMP responsive element binding protein 3 like 2)
- CXCL8 (C-X-C motif chemokine ligand 8)
- CYBB (cytochrome b-245 beta chain)
- CYCS (cytochrome c, somatic)
- DDIT4 (DNA damage inducible transcript 4)
- DEPTOR (DEP domain containing MTOR interacting protein)
- DNAJB9 (DnaJ heat shock protein family (Hsp40) member B9)
- DPP4 (dipeptidyl peptidase 4)
- EIF4A1 (eukaryotic translation initiation factor 4A1)
- ELANE (elastase, neutrophil expressed)
- ERAP2 (endoplasmic reticulum aminopeptidase 2)
- ERBB4 (erb-b2 receptor tyrosine kinase 4)
- ESR1 (estrogen receptor 1)
- FKBP11 (FKBP prolyl isomerase 11)
- FTH1 (ferritin heavy chain 1)
- GARS1 (glycyl-tRNA synthetase 1)
- GDF15 (growth differentiation factor 15)
- GHR (growth hormone receptor)
- GPNMB (glycoprotein nmb)
- GPX2 (glutathione peroxidase 2)
- GUSBP3 (GUSB pseudogene 3)
- H1-2 (H1.2 linker histone, cluster member)
- HERPUD1 (homocysteine inducible ER protein with ubiquitin like domain 1)
- HLA-DQA1 (major histocompatibility complex, class II, DQ alpha 1)
- IER5 (immediate early response 5)
- IGHM (immunoglobulin heavy constant mu)
- IGKV4-1 (immunoglobulin kappa variable 4-1)
- IL17RA (interleukin 17 receptor A)
- KLF4 (KLF transcription factor 4)
- LCN2 (lipocalin 2)
- LGALS3 (galectin 3)
- LRRFIP1 (LRR binding FLII interacting protein 1)
- LYZ (lysozyme)
- MAP2K3 (mitogen-activated protein kinase kinase 3)
- MMP12 (matrix metallopeptidase 12)
- MMP7 (matrix metallopeptidase 7)
- MNDA (myeloid cell nuclear differentiation antigen)
- MXI1 (MAX interactor 1, dimerization protein)
- MYOF (myoferlin)
- MZB1 (marginal zone B and B1 cell specific protein)
- NMRK1 (nicotinamide riboside kinase 1)
- NPRL2 (NPR2 like, GATOR1 complex subunit)
- NQO1 (NAD(P)H quinone dehydrogenase 1)
- PDLIM3 (PDZ and LIM domain 3)
- PDLIM5 (PDZ and LIM domain 5)
- PDZK1IP1 (PDZK1 interacting protein 1)
- PERP (p53 apoptosis effector related to PMP22)
- PIEZO1 (piezo type mechanosensitive ion channel component 1 (Er blood group))
- RAB25 (RAB25, member RAS oncogene family)
- RAB32 (RAB32, member RAS oncogene family)
- REG1A (regenerating family member 1 alpha)
- RRS1 (regulator of ribosome synthesis 1)
- RSL1D1 (ribosomal L1 domain containing 1)
- S100A9 (S100 calcium binding protein A9)
- SERPINA1 (serpin family A member 1)
- SHB (SH2 domain containing adaptor protein B)
- SKAP2 (src kinase associated phosphoprotein 2)
- SLC7A11 (solute carrier family 7 member 11)
- SOX17 (SRY-box transcription factor 17)
- SOX9 (SRY-box transcription factor 9)
- SQSTM1 (sequestosome 1)
- STAR (steroidogenic acute regulatory protein)
- STX4 (syntaxin 4)
- SUSD4 (sushi domain containing 4)
- SYNJ2 (synaptojanin 2)
- TIMM22 (translocase of inner mitochondrial membrane 22)
- WIPI1 (WD repeat domain, phosphoinositide interacting 1)
- WT1 (WT1 transcription factor)
- ZNF394 (zinc finger protein 394)
- ZNF91 (zinc finger protein 91)
- ZYX (zyxin)

Decreased expression (187):
ASCL1, MSMO1, CBX1, CENPU, KIF15, TSPAN6, TIMP3, RUFY3, RCC1, UBE2C, SOX2, RBP1, WDR1, DHX15, EVL, SOBP, YWHAQ, COL4A2, SET, NES, TSPAN3, ACTR2, TPM1, FYN, CCNG2,
AKT1, ALCAM, EDNRB, TOP2B, RCN2, TOX, GSTA4, CD69, APLP2, DTL, ETV1, STMN1, PAFAH1B3, EBP, ANP32E, PIK3C2B, BIRC5, FBLN1, CDC20, CTSC, ELAVL1, PGAM1, PRSS23, LDHB, TRMT5,
TMSB15B, TCAF1, NFIB, FABP7, TCF12, NDN, PSIP1, HBB, CSE1L, CENPF, NBL1, BZW1, CHEK2, TTK, NSD2, CARHSP1, TSPAN13, HMGN3, SEPTIN11, PTPRZ1, TCF3, YWHAB, COL11A1, BUB1, NUCKS1,
SMARCE1, NAP1L1, RFC5, SLC35E2B, LMNB1, ENPP2, COTL1, SERPINE2, TAGLN, SLIT2, PIP4K2B, ADGRA3, ACOT7, PHLDA1, NAE1, SYNCRIP, PTMA, ME2, COL4A1, TRIM2, HNRNPK, TMEFF1, IGFBP4, LUM, DUSP4,
JPT2, SMARCA5, GNB1, VCAN, PSMA4, SOX11, ITGB5, DLGAP5, GINS2, SEPHS1, PCGF2, COX7A2, EFS, ABAT, VRK1, ICMT, PAICS, WASF1, SMARCA4, NIPSNAP1, ABCD3, RPA1, CDC42, DNMT3B, IDI1,
LSM4, TOP2A, MFAP2, MARCKSL1, FRZB, TFPI, FZD7, CALCA, HMGB3, HIGD1A, DCLK1, CDC25A, GBP1, MLLT11, POLE2, EZH2, HMGN1, XPO1, CEP170, CCNA2, CDC7, FABP5, HDAC2, SEPTIN7, TIA1,
NME4, RAD23B, JPT1, MCM3, CEMIP2, CKB, TMEM97, FSTL1, ACAA2, COL3A1, SELENOW, NREP, BEX3, BTBD3, TUBB2B, ELOVL6, SRSF1, EPB41L2, RARRES2, HNRNPD, EFEMP1, TUBB, DBI, TYMS, PRDX2,
C1QB, IGFBP3, SDHC, BDH2, ALDH1A1, ZNF22, CAPZB, PGRMC1, VCAM1, LBR, CADM1, TMPO

Set: BRD-A15010982_10006350_NPC_24.0_h_10.0_um
